Organism: Homo sapiens
Source: Enrichr library RNAseq Automatic GEO Signatures Human
Set type: genes differentially expressed between conditions of a GEO RNA-seq study

Up-regulated or higher (250):
FBXW7, IDH2, TTI2, H4C15, PTCH2, TMEM139, FANCB, AC107982.4, TUBA1A, OXR1, TRPM7, SFT2D2, BROX, ACVR2B, ZNF644, NIBAN1, MITF, ZNF460, TRNAU1AP, H2BC26, CD24, RHOBTB1, OLFML2A, LRRC75A, NBEAL1,
TCAF1, NF2, DAPK2, BLTP1, PATJ, UBR1, SLF2, SH3RF1, KNTC1, NR1D2, HSD3B7, ATAD5, PIM1, DCAF4L2, GLCE, ZNF546, H2BC12, ACAP1, DCP2, DCTN4, C19orf33, H4C16, TMTC3, BMF, DOCK11,
WDHD1, ANKRD33B, RPL13A, AFG2A, CD164, LINC00680, CTDSPL2, NES, H4C3, ABCA5, RPS27, PPM1H, NBR1, TLCD2, MYO15B, SYBU, EIF3FP1, TMEM107, ZNF324, WDFY1, BTN3A2, ZNF543, ZNF548, MAP3K1, RAPGEF6,
H3C6, GINS1, AHNAK, TMEM106C, AP000769.1, GDPGP1, H3C14, ANKRD36, EEF1A1, POMK, KRABD2, CTSF, SENP5, TRANK1, H2BC5, ZNF805, VMA21, MYCBP2, LYPD6, H4C9, BRCA1, SLC66A3, TCF19, SYNE2, BRIP1,
AC114755.7, EIF4A2, ABCC4, SDC2, ANKRD36C, PTAR1, PLLP, CH17-472G23.4, DUSP10, CREBRF, TSNAX, MPP7, H2AC11, ATM, SPC24, FANCD2, CCHCR1, H3C15, FAM120AOS, DPYSL2, CEP192, H2BC15, RIMBP3C, H3C8, SETX,
MPI, POLK, SERINC3, H1-2, EIF4B, SAR1A, PLXNA2, PSMC3IP, H2AC6, PARD6B, NOL9, CERCAM, HECA, ERCC6L2, TOP6BL, C1orf74, ZBTB41, H2BC9, CYBRD1, SPICE1, BIRC6, ZNF557, TRPC1, GABPB2, NDUFB1,
ZNF354B, MLH3, RRM2B, EIF4BP7, FGD4, DYNC2H1, POLA1, VPS13C, ZNF252P, ZNF451, DNASE1L1, ACOX1, DNAJC22, RNASEH2A, VIT, SACK1A, H2BC18, GPR176, ZYG11B, HLTF, IFT70A, TXNIP, H4C5, STON2, SHROOM3,
HBP1, SAMD9L, BTN3A1, AHNAK2, CEP152, TCF20, POLQ, H3C2, H3C10, APOL2, BACH1, CEP120, PITPNM3, SYNC, H4C14, H2BC12L, CEMIP2, SYDE2, KLHL24, NNT, DSEL, LAMB3, RPS6KA5, RPLP0, GOLM2,
NOTCH2NLA, ZNF562, ZBTB32, AMOTL1, KTN1, ZNF407, VPS13D, H4C8, HYAL1, ARHGAP5, HDAC5, P2RX4, SYNE1, VPS4B, DHTKD1, G3BP1, H4C1, H1-4, RBFOX2, ZNF124, PCDH7, DOCK8, RASEF, YPEL5, LIN7C,
TRPS1, H4C11, PDE3A, XRCC2, RDH10, SPG11, FEM1A, TK1, ZBTB10, PCMTD1, ZMYM1, ZNF264, ALDH6A1, FAM111B, RETREG3, PLCG2, RP11-506H20.2, MGA, NDRG1, RANBP2, CAV2, NUP155, C2orf68, RELL1, TTN

Down-regulated or lower (250):
MT-ND6, SKI, TNS1, TGFB1, CSNK2A2, MT-CO3, KMT2B, PATL1, MLF2, ATP6V0C, ANTXR1, NUS1, SETD1B, SCARB1, TIAL1, DOK3, UBE2R2, EIF1, PPP3R1, GCLM, SRP72, PABPC4, MINK1, ZNF384, TIMP1,
MT-ATP6, ZNF618, SEC16A, SRPRA, MTCO3P22, RP11-206L10.2, BUD23, STAU1, ST6GAL1, SORBS3, PDLIM1, IREB2, MTCO1P12, PDIA4, CARM1, UNC13A, DAZAP2, MT-ND3, NPRL3, CYB5R3, CAMTA2, IFITM2, MTND4P24, SLC25A23, DIAPH1,
RELA, MT-ND1, GNG5, MT-CO1, ANP32B, LTBP3, SLC7A5, HNRNPD, RAB5C, IFITM3, COASY, ATP6AP1, PRR12, CHAMP1, DAG1, TAF15, MROH6, NOMO1, BCL9, USP36, SCAF4, TAF1C, RPRD2, GNB1, GNS,
PAK2, RP11-231C14.4, WASF1, ARL2BP, KMT2D, MCCC2, PIGS, RTN4, NCOA6, PSMD10, MT-ND5, KAT2A, ATXN2L, MIDN, PCBP1, MT-CO2, RAB7A, PROSER1, SRCAP, TOP1, PHF12, MGST1, TGOLN2, HPRT1, RIPOR1,
NHERF1, KRT10, GARS1, MT-ND4L, SF1, TPM4, P4HB, PON2, MGAT5B, LIMA1, ZMYM3, ACTMAP, DLGAP4, ABITRAM, CSK, HSP90B1, PLBD2, CMBL, SLC43A3, MT-ND4, IPO7, SDHC, NLGN2, FBXO41, ANAPC13,
SCARB2, STIM1, HSPE1P3, TFAP2A, POM121, GSE1, EVL, LARP1, DYNLT1, SRRM2, PXN, ATP2A2, MTND2P28, L1CAM, SLC25A44, MAPK1IP1L, MT-CYB, PSAT1, SSR1, CCDC86, BCL9L, ATP11A, STRAP, BAZ2A, EIF2AK1,
NPDC1, MTND4P12, ZBED3, S100A11, NELFE, TMEM198B, LUZP1, WBP11, BAG3, CYP26B1, ARHGDIA, USB1, SRRM1, KLHDC4, FXYD5, CNOT3, MT-ND2, FAM157A, MTND5P11, NCKAP5L, PLOD3, PRRC2A, ARNT2, TUBGCP4, OSMR,
CSNK1D, PMEPA1, COL1A1, PTMS, SLC39A6, PDIA3, LYPD3, MT-ATP8, MBD6, GNPDA1, CDC25B, RTL8A, ADGRL1, SKP1, SLC7A1, PPP6R1, GSK3A, KDELR1, MDC1, POM121C, PCBP2, TSLIG3A, ENTREP3, PCGF2, RBPMS2,
CDK2AP1, ITGA5, SF3B4, CHERP, BRD4, CS, CCNK, PSME3, CUL4A, PIP5K1C, ENG, PLK1, B4GALT1, XPR1, SLC9A1, RAB5IF, CRTC2, NCSTN, ATN1, ZNF664, FOXM1, NOMO2, NOP2, KHSRP, POLR2A,
DAP, PRCC, FMNL1, PLAGL2, SF3A1, ATP6V1C1, UBE2V1, MBTPS2, C6orf136, SREBF2, CNIH1, SETD1A, SMG7, PTPN23, PRKACA, NUMB, LENG8, MTATP6P1, ATIC, BRD2, FKBP1A, CTDNEP1, ZFP36L2, GRAMD1B, TESK1

Gene list: Integrator Nelf-Mediated Pause Processivity GSE60585 3
Study: GSE60585
